Organism: Homo sapiens
Source: Enrichr library LINCS L1000 Chem Pert
Set type: genes differentially expressed after treatment with a drug or compound
Resource: https://clue.io/

Up-regulated or higher (68):
LMF2, FERMT2, CIZ1, ARHGEF18, ID4, LEPR, TRIM13, GPC1, AKT1, ID3, ASAP3, TRIM2, BIN3-IT1, COPS7B, ASMTL, COPS8, TMEM165, NR3C1, APAF1, OGFRL1, HIP1R, NOX4, ITIH4, GAPVD1, CDC42EP1,
ITGB5, ELP3, ETS2, CARMIL1, PTK2B, ATXN2L, CALM3, ITSN1, ABI2, ARHGAP35, FSHB, H2BC8, FAM222B, FKBP2, ZNF132, DAG1, DDB1, PRDM2, FOXO3, FNDC4, CBFA2T2, DNAL4, ASF1A, DNAH3, AKR1A1,
KCNK7, DNAJB2, LMX1B, CLCNKB, GAPDH, CMAS, ETF1, DDAH1, AKIRIN2-AS1, GCLC, TCERG1, CHRD, CEP85, POU4F3, NAV2, CDKN2D, ITGBL1, CD47

Down-regulated or lower (52):
ARMH3 MYL9 ALAD RECK GUCY1A2 ATP9A FAM184A JMJD6 TGFBR2 STAT5B ZNF232 FLT1 CALCOCO1 HERC6 TIMM17B RAB27A NPAS2 RFX1 AGPAT5 PTPN1 DDX19A ADGRE3 RPS6 WASHC3 ACTB
IKBKE PAGR1 IFNA2 BCAR3 SOX11 DIAPH1 CYP1A1 ANKRD36BP2 DUSP4 RPL39L CYLD WDR83OS MBNL1 CCDC81 ARFGEF1 ZC2HC1C CCKBR INVS MAPK9 NALF2 KIFBP DAXX PLA2G15 FAM13A APOA1
B4GALT3 URI1

Gene list: CPC013 ASC 24H-BRD-K76938712-10.0
